NRBP1
Homo sapiens, Harmonizome dataset LINCS L1000 CMAP CRISPR Knockout Consensus Signatures

nuclear receptor binding protein 1.  (NCBI Entrez Gene Database, 29959)

Link: https://ncbi.nlm.nih.gov/gene/29959
Set type: gene perturbation
Association: gene-gene associations by differential expression of gene A following perturbation of gene B
Measurement: gene expression by L1000 assay

Increased expression (250):
KYNU AKR1B10 S100A9 AKR1C2 ACKR3 IFI44L S100P CSTA LTF IL1RN S100A8 PCNA TSPAN8 RARRES1 MX2 IFI44 GPX3 LGALS3BP ROBO1 AKR1C1 CAV1 LCN2 F3 CHST15 OAS1
MX1 MAF ALDH3A1 HSPA1A SCPEP1 GABRE FABP4 CEACAM6 GPX2 ATP1A2 CFB TCN1 IFI27 TM4SF1 EEF1A2 DCN GAS1 COLEC12 FXYD3 GREM1 IFIT1 KLF4 C5AR1 NEBL FCGBP
KRT15 ZEB2 RTN2 DKK1 C14orf132 COL15A1 ADIPOQ CDKN1A SERPINB5 TRIM29 BCL2A1 SLC2A10 MVP CYP1B1 SYNM GPRC5A BHLHE41 ABCA8 PALMD CXCL5 SERPINB2 SSPN CXCL8 ISG15 IL6
FMO2 ADH1B SOX11 S100A11 G0S2 CFD IFI6 IFIT3 GATM IFI16 AZGP1 CD58 NCF2 TFPI CAV2 HERC6 MT2A PGD MAB21L2 MAFB BLVRB HSPB8 CYP4B1 GALNT12 MUC5B
LYPD3 CXCL12 DHRS2 CRABP2 SQSTM1 S100B EIF5A ABCG2 LHFPL6 TFF1 APOD KRT13 POU2AF1 SERPINA1 CHRDL1 IRS2 ASS1 TRIM22 GOLGA8A PHLDA1 ARHGAP12 CITED2 RHOBTB3 IGFBP6 DMD
SLC6A14 KRT19 NEAT1 TNC MFSD1 HNMT OAS3 ZIC1 DMTF1 KLHL41 GOLGA8H PSCA DHRS9 PSAP RPS4Y1 PCSK5 TNFAIP2 COL6A3 MYBPC1 CSRP2 ITIH5 PMP22 RSAD2 PIP CLU
WNT5A PITX1 PLK2 S100A14 EIF1AY LAMA2 SLPI DMXL2 H2AC6 ID3 MGLL SAMD9 MYOT NT5E SELENOP NTRK2 GPR137B XAF1 SERPINB3 CYP1A1 IFITM1 NCK1 GALC EGFL6 PLBD1
SERPINB1 H2BC5 COL5A2 PDE4B FABP5 SNAI2 ADAMTS5 RASSF2 SIK1 AKAP12 HMGA1 IVNS1ABP CRABP1 TFAP2C SRPX PEG3 ITGAM TGFBR3 SELENBP1 CX3CR1 TIMP4 ARNT2 CLCA4 AOX1 ALDH9A1
EGR2 MT1X LAMA4 OAS2 DDX60 FGF13 TTN TPBG JCHAIN CRYAB TARBP1 PLP1 SMARCA2 PDZRN3 INAVA ADM PBX1 C1S OPTN H1-10 RNF128 TPM2 BLNK PTPRK KDM5D
AQP3 SHC1 BIRC3 BTN3A1 RCAN1 CYBB AKR1C3 GCNT3 EHBP1 MUC5AC COL9A3 THBS2 CD36 HERC5 CYP26B1 CXCL10 GM2A HTATIP2 CXCL11 VNN1 ACTA1 CLIC5 LCP1 KRT7 VWF

Decreased expression (250):
TXNDC9, NUSAP1, MICAL2, CIT, MAP7, CDC42EP3, WT1, SKIC8, MBOAT7, NRGN, HMGB3, PCP4, HPRT1, LAPTM4B, QPCT, RPIA, ARG2, RFC5, SLC3A1, TMEM106C, CAMKK2, CENPE, ACSM3, DACH1, XIC,
CRYM, COMP, LOC283683, EMX2, MRPL16, ZW10, DLGAP5, TRIB3, NNMT, FASTKD5, MFHAS1, ALDH1A2, KIF20A, SORL1, ASRGL1, ENC1, PAEP, CHKB, LAMP5, GLB1L2, KIF14, COG2, ZNF22, CCNB2, CCDC86,
CD2, UBE2S, TEX30, ECI2, LIMS1, GCNT1, SLC47A1, NVL, TCEAL9, SYT1, LMNB2, GALNT6, RAB32, OIP5, MRPS2, ZBTB18, GTSE1, TIMM9, RPS5, CD9, ING3, CEP55, BCAT2, HS2ST1, AGPAT5,
THBS1, SSX2IP, COMMD8, CCNE2, ORC4, PRPF4, SHMT2, ESR1, PRC1, PDP1, APOC1, ZCCHC10, HOXC10, POLR1D, GLRX5, CDKN3, SMC1A, IDH3A, CAB39, PAK1, GOT1, GUCY1A1, NSMF, ZWILCH, CKS2,
TMEM204, FAM168B, NCAPD3, CUX1, ODC1, TPGS2, PRKACB, ABCC4, TPRKB, USP7, FBXO5, AMACR, NINJ2, ZNF544, RHOB, RANBP1, DDAH1, ATP5MG, RBBP8, EGLN3, CAMK1, EIF5B, LIPT1, PXMP2, SLC17A3,
WASF1, DMTN, MPHOSPH9, TRAPPC3, NFE2, NDUFAF4, LCMT2, MIOS, INPP5A, CHMP6, SPC25, YWHAH, SPINT2, SFPQ, ICA1, SLC26A2, NELL1, RBM3, GLO1, NFE2L2, RDH14, YARS1, GNAO1, TSPYL5, SLC27A2,
KRAS, HPN, GLS, MRM2, DEGS1, PMM2, GNA11, TWSG1, KCNN2, HEXIM1, MRPS12, CD320, TTC27, PRPF31, HAVCR1, PSMC3, CPT1A, CENPF, ABCB1, SOX17, BUB1, RSL24D1, HOXA11, AMD1, PBK,
NAT1, GMCL1, MTCH2, AURKB, ASF1B, PWP1, SPRED2, BMX, TSN, LRRC40, SUV39H1, CHMP3, TFPT, RPA3, CGA, OVGP1, ACAN, TSPYL4, NPTX1, POLR3C, UNC119B, TIMM17A, FZD5, PNKP, FBXO28,
FZD6, MCM6, GUCY1B1, NEK2, ELOVL5, DDN, CDCA4, CTPS1, HOXB5, VRK3, TSPAN12, FJX1, NARS2, VANGL1, PCGF1, SUCLG1, PMPCA, CXCL9, RNPS1, FASTKD2, DLEU1, PIK3R1, ITGAE, NAT10, CRHBP,
PAK1IP1, SULT1B1, RNASEH2B, CD84, NR2E1, AAMDC, KHDRBS3, ZNF629, EIF3B, SNRNP200, POLR2D, ARFGAP2, RNF41, FLJ22184, OLA1, HOXB6, EPHA4, SNCA, MRPL42, TACC3, ASPM, RPRD1A, ADGRE2, POMZP3, NCKIPSD
